Organism: Mus musculus
Source: Enrichr library HDSigDB Mouse 2021
Set type: gene signatures collected for Huntington's disease research
Resource: https://www.hdinhd.org/

Genes (1238):
A2m, Abca5, Abca6, Abcb5, Abcb9, Abi3bp, Acan, Accs, Acot11, Acp5, Acsl1, Acss3, Actc1, Actl7a, Adam25, Adamts10, Adamts17, Adamts3, Adamts4, Adamtsl1, Adamtsl3, Adamtsl5, Adgrg2, Adm, Adra1a,
Adrb3, Adtrp, Aebp2, Aff4, Agap2, Agmo, Ago3, Agt, Agtr2, Ahnak, Ahnak2, Ahr, Akap13, Akap17b, Alcam, Aldh1a2, Aldh1a3, Aldh1a7, Aldoc, Alg13, Ammecr1, Ang6, Angpt1, Angpt2, Angptl1,
Angptl2, Angptl4, Ankar, Ankrd37, Ankzf1, Ano6, Antxr2, Anxa1, Anxa2, Anxa3, Aopep, Ap1g2, Apba1, Apod, Aqp1, Aqp3, Aqp7, Arap2, Areg, Arfgef1, Arfgef3, Arg1, Arhgap18, Arhgap23, Arhgap24,
Arhgap26, Arhgap31, Arhgap36, Arhgef2, Arhgef3, Arhgef5, Arhgef6, Arid5b, Arl9, Arrdc2, Arsi, Arsj, Asb11, Asb6, Asmt, Asphd1, Aspn, Ass1, Atf5, Atl3, Atp10d, Atp11b, Atp2b1, Atp4a, Atp6v1c1,
Atxn1, Avil, Avpi1, B2m, Bach1, Bad, Bcam, Bcl2, Bcl3, Bdkrb1, Bdkrb2, Bdnf, Bex6, Bhlhe40, Bicc1, Bin1, Blvrb, Bmp1, Bmp4, Bmp5, Bmpr2, Boc, Bpifa3, Brdt, Bri3,
Brpf1, C1galt1, Cacna1a, Cacna1c, Calhm2, Camk2d, Camkk1, Capg, Card19, Carmn, Casp4, Casp8, Catsperb, Cavin1, Cavin3, Cbfa2t3, Cbfb, Cbln3, Ccdc122, Ccdc141, Ccdc175, Ccdc32, Ccdc8, Ccin, Cckar,
Ccl28, Ccn3, Ccnd3, Ccnl1, Ccr5, Cd22, Cd248, Cd274, Cd36, Cd3e, Cd44, Cd52, Cd5l, Cd63, Cd81, Cda, Cdc25b, Cdc42, Cdc50b, Cdcp1, Cdh1, Cdh12, Cdh15, Cdh3, Cdkl2,
Cdkl5, Cdkn2b, Cebpb, Cep170b, Cep295nl, Ces4a, Cfap45, Cfhr1, Cfhr4, Cfl2, Ch25h, Chadl, Chrm3, Chrna1, Chrna3, Chrna6, Chrnb1, Chrnb4, Chsy1, Cidec, Cilp2, Clcf1, Clcn5, Clcnkb, Clec14a,
Clec1a, Clec2f, Clec7a, Clip4, Clk1, Clk3, Clk4, Clstn3, Cmklr1, Cmya5, Cnmd, Cnn3, Cnpy1, Cntn4, Cntn5, Cntnap1, Cntrob, Col12a1, Col16a1, Col19a1, Col1a1, Col24a1, Col3a1, Col4a1, Col4a2,
Col5a1, Col6a1, Col6a2, Col6a3, Col9a2, Col9a3, Copz2, Corin, Coro1a, Cox6b2, Cox6c, Coxfa4l2, Cpa6, Cpe, Cpxm2, Cracdl, Creb3l1, Creb5, Crebrf, Crip2, Crybg1, Crybg3, Csgalnact2, Csmd3, Csnk1g1,
Cspg4, Cspp1, Csrnp1, Csrnp3, Cthrc1, Cul4b, Cxcl16, Cybrd1, Cyp1b1, Cyp24a1, Cyp2e1, Cysltr1, Cysltr2, Cystm1, Daam2, Dact1, Dchs2, Ddit3, Ddx27, Depp1, Deptor, Dgkk, Diaph2, Dio1, Dipk2a,
Disc1, Disp1, Dkc1, Dkk3, Dlc1, Dlg2, Dlg4, Dmd, Dmp1, Dnajc3, Dock11, Dock5, Dok5, Dpy19l2, Dpysl3, Dr1, Dscaml1, Dsel, Dusp2, Ebf2, Ecel1, Echdc2, Ecrg4, Edem1, Edn2,
Edn3, Eef1akmt3, Eef2, Egfr, Egr2, Egr3, Ehd2, Eif3e, Eif4a1, Eif4a2, Elapor1, Elf4, Eln, Elovl1, Emb, Emc2, Emcn, Emilin1, Emp2, Emp3, Eng, Entpd4, Epas1, Epb41l4a, Epha5,
Epha7, Ephx1, Epyc, Ercc3, Ero1b, Errfi1, Etnk1, Eva1a, Eya4, F2rl2, Fabp3, Fam114a1, Fam131a, Fam20a, Fam20c, Fam228a, Fam241a, Fam3c, Fam43a, Fam98c, Farp2, Fas, Fbxl3, Fbxl8, Fbxo17,
Fbxo31, Fbxo44, Fbxo9, Fbxw7, Fcgr2b, Fer1l4, Fermt2, Fgf1, Fgf11, Fgf2, Fgf5, Fhl1, Fibin, Fkbp9, Flcn, Fmn1, Fmod, Fn1, Fndc4, Fnip1, Fos, Fosl2, Fscb, Fstl5, Fuca1,
Fundc1, Fxyd2, Fzd1, Fzd4, Fzd8, G0s2, Gab3, Gabra2, Gabrb1, Gabrd, Gabrr1, Gabrr2, Gal3st1, Galnt11, Galnt4, Gap43, Garem1, Garnl3, Gata3, Gdf15, Gem, Gfod1, Gid4, Gipc3, Glcci1,
Gm2a, Gmcl1, Gmds, Gnai1, Gnas, Gng11, Gnl1, Gnrh1, Gpc4, Gpd1l, Gper1, Gpnmb, Gpr149, Gpr155, Gpr174, Gpr176, Gpr37, Gpr52, Gprin3, Grem2, Grik1, Grik3, Grina, Grm4, Grm7,
Grp, Gstm2, Gstm4, Gstm5, Gstm7, Gtf2h1, Guk1, Gzma, Hand2, Hapln3, Hcar2, Hcls1, Hcn1, Herc3, Hey2, Hfe, Hhipl1, Hif3a, Hint1, Hip1, Hipk3, Hk3, Hlx, Hmbox1, Hmgcll1,
Hnf4g, Hnmt, Homer1, Hoxa11, Hoxd10, Hoxd11, Hoxd13, Hoxd9, Hrk, Hsd17b11, Hsd17b13, Hsf4, Hspa1a, Hspa1b, Hspa8, Hspb1, Hspb6, Hspb7, Htr2a, Htra1, Ica1l, Icam5, Id1, Id2, Idua,
Ifi30, Ifi44, Ifi44l, Ifit3, Ifrd1, Igf2, Igfbp3, Igfbp7, Igsf1, Igsf9b, Il17ra, Il1r1, Il1rapl1, Il22ra2, Il27ra, Il31ra, Il6st, Insig1, Insig2, Insl3, Insl5, Insm2, Ints6l, Intu, Iqgap1,
Iqsec2, Irak3, Irf6, Irx6, Isl1, Islr, Itga1, Itga10, Itga5, Itgbl1, Itih5, Itln1, Itprid2, Itpripl2, Ivl, Iyd, Jade2, Jag2, Jak3, Jazf1, Jcad, Jmjd6, Jmy, Jph3, Junb,
Kank2, Kat2b, Katna1, Kcna2, Kcnab2, Kcnb2, Kcnd1, Kcne4, Kcng1, Kcnip4, Kcnj15, Kcnj5, Kcnma1, Kcnn3, Kcnq5, Kcnv1, Kctd9, Kdelr1, Kdm7a, Kidins220, Klf10, Klf16, Klf4, Klf5, Klf6,
Klhl13, Klhl15, Klhl21, Klhl29, Klhl41, Klhl8, Klrc1, Klrc2, Klrd1, Klrk1, Kmt2c, Krt12, Krt82, Krtap10-30, Krtap10-4, Lama2, Lamb1, Lamc1, Lamp2, Lancl3, Lat, Layn, Lbx2, Lcn10, Ldha,
Ldlrad4, Leng8, Lgals3, Lgr5, Lifr, Lims1, Lmbr1, Lmna, Loxl2, Lpin1, Lpp, Lrfn5, Lrmda, Lrp1, Lrp10, Lrp1b, Lrrfip1, Lrrk1, Lrrtm1, Lsmem1, Ltbp4, Ltbr, Ltk, Ly6e, Lyrm9,
Lzts1, M1ap, Macc1, Maco1, Mafb, Mafg, Mafk, Mageb4, Mall, Maml2, Mamstr, Manba, Map1lc3a, Map2k3, Map3k1, Map3k15, Map3k2, Map3k21, Map3k5, Map4, Marchf11, Mas1, Matn2, Mbd2, Mboat4,
Mcf2l, Mcoln3, Mctp1, Mctp2, Me1, Med14, Med23, Medag, Mef2a, Mef2d, Meltf, Meox1, Meox2, Mep1b, Met, Metap2, Mettl25, Mfsd6, Mgat4c, Mgp, Mid2, Mims1, Mir100, Mir127, Mir129-1,
Mir136, Mir138-1, Mir143, Mir154, Mir204, Mir215, Mir218-2, Mir221, Mir222, Mir23a, Mir23b, Mir24-2, Mir27a, Mir377, Mir494, Mir503, Mir675, Mitf, Mkx, Mlana, Mlip, Mlkl, Mmgt1, Mmp13, Mmp14,
Mmp16, Mmp9, Morc4, Mospd2, Mpzl2, Mpzl3, Mrc2, Mrgpre, Mroh6, Mrps30, Mrps6, Msantd3, Msc, Msn, Mss51, Mtmr11, Mxd1, Myadm, Mybpc2, Mybph, Mycbp2, Myl1, Myl9, Mylk3, Myo1d,
Myog, Naa20, Nab2, Naf1, Nav3, Nbeal1, Ncoa7, Ndel1, Ndrg1, Ndst3, Neb, Nectin3, Negr1, Nek6, Nek7, Neu1, Nfatc4, Nfia, Nfib, Nfic, Nfix, Nfkbia, Niban1, Niban2, Nkap,
Nkrf, Nlrc5, Nmi, Nmur2, Nob1, Npas1, Npdc1, Npr3, Nptn, Nptxr, Npw, Npy1r, Nr1d1, Nr1i3, Nr3c1, Nr4a1, Nrbp2, Nrip2, Nrk, Nrn1, Nsmce2, Ntan1, Ntng1, Nudt4, Numbl,
Nupr1, Nwd2, Nxph4, Oca2, Odad2, Odaph, Ogdh, Ogdhl, Ogn, Olfm3, Olfml2a, Olfml2b, Olfml3, Opcml, P2rx1, P4ha1, P4ha2, Pafah1b1, Palmd, Pamr1, Parp8, Parvb, Parvg, Patj, Patl1,
Pax9, Pcdh7, Pcgf1, Pcid2, Pck1, Pcnx2, Pcolce, Pdc, Pde1c, Pde3a, Pde4a, Pde4d, Pde4dip, Pde6g, Pde6h, Pde7b, Pde8a, Pde8b, Pdlim4, Pdlim5, Pdp1, Pdzrn4, Pelo, Pex5l, Pfkp,
Phf1, Phka2, Phkg1, Piezo1, Piga, Pik3c2g, Pim3, Pink1, Pitx2, Piwil1, Piwil4, Pja2, Plcb1, Plcl1, Pld6, Plec, Plekha4, Plekhh2, Plk2, Plod1, Plod3, Plp2, Plpp2, Plscr4, Plxdc1,
Plxna3, Plxna4, Plxnd1, Pm20d2, Pmaip1, Pmp22, Pnoc, Podn, Pola1, Pold4, Polr1d, Pon3, Popdc1, Popdc3, Postn, Pou6f1, Pparg, Ppef1, Ppic, Ppil3, Ppl, Ppp1r13b, Ppp1r15a, Ppp1r1c, Ppp1r3c,
Ppp1r3d, Ppp3ca, Ppp3cb, Ppp3cc, Pqbp1, Prdm6, Prdx4, Prelid3b, Prf1, Prg3, Prg4, Prkaca, Prkar1b, Prkca, Prkch, Prkcz, Prl, Prnp, Prpf3, Prpf39, Prph, Prps2, Prrg1, Prrx2, Prss12,
Prss35, Prss3l, Prune2, Ptgds, Ptger2, Ptger3, Ptger4, Ptges, Ptgfr, Ptgir, Ptgs1, Ptgs2, Pth1r, Pthlh, Ptn, Ptpn3, Ptprc, Ptprm, Pura, Pxdc1, Pxk, Pygl, Rab11fip1, Rab11fip5, Rab12,
Rab20, Rab22a, Rab3a, Rab3il1, Rac2, Ralb, Ramp2, Rap1a, Rap1b, Rap1gap, Rapgef1, Rara, Rarb, Rasd2, Rasgef1b, Rassf1, Rbck1, Rbfox3, Rbm44, Rbms1, Rbmx2, Rbpj, Rcn3, Rcor1, Reep3,
Rel, Reps2, Rergl, Rfx8, Rgs2, Rgs4, Rgs9bp, Rhbdf1, Rhd, Rhou, Rims1, Riox2, Rit1, Rlbp1, Rln3, Rnase4, Rnasel, Rnf19a, Rnf217, Rnft1, Rnmt, Rpl10-ps3, Rpl15, Rpl28, Rpl32,
Rpl36, Rpl36a, Rpl36al, Rpl37a, Rpl39, Rpl5, Rps20, Rps6, Rps7, Rps8, Rragc, Rsf1, Rsl1d1, Rspo2, Rspo3, Rspo4, Rsrp1, Rtn4rl2, Runx1, Runx1t1, Rxrg, Rybp, S100a11, S100a4, Samd5,
Samd9l, Sarnp, Sash1, Sat2, Sbsn, Scamp1, Scara5, Scel, Scn11a, Sctr, Sdcbp2, Sec16b, Sec61g, Sel1l3, Selplg, Sema3a, Sema3c, Sema3e, Sema4a, Septin6, Serinc1, Serpine1, Serpine2, Serpinh1, Serpini1,
Sertad2, Sestd1, Sfrp1, Sfxn3, Sfxn5, Sgcd, Sgk1, Sgk2, Sh2b3, Sh2d4a, Sh3bgrl3, Sh3bp2, Sh3bp5, Sh3glb1, Sh3kbp1, Sh3tc1, Shc4, She, Shfl, Shroom4, Shtn1, Sigirr, Sipa1l2, Sirt2, Slc10a4,
Slc17a7, Slc17a9, Slc19a3, Slc25a43, Slc30a8, Slc35e1, Slc35g3, Slc36a2, Slc5a3, Slc5a8, Slc9a9, Slco4a1, Slit3, Slitrk6, Smad6, Smad7, Smad9, Smagp, Smarca2, Smcp, Smim20, Smim3, Smoc2, Smox, Sms,
Snai2, Snapc1, Snapc2, Sncaip, Snd1, Sned1, Snord82, Snrpg, Sntb1, Sntb2, Sntg1, Snx30, Snx31, Snx32, Snx9, Socs5, Sorcs2, Sp110, Sp6, Spaca6, Spacdr, Spata20, Sphkap, Spint1, Spock1,
Spon2, Spry2, Spry3, Sptlc3, Sqstm1, Srpx, Srpx2, Ssbp4, Ssmem1, St3gal5, St7, St8sia4, Stac2, Stag2, Stambpl1, Stard13, Stard9, Stat3, Steap1, Steap4, Stim2, Sting1, Sult1a1, Sult1e1, Sun1,
Svil, Syf2, Syne3, Synj2, Synm, Syt17, Tagln2, Taok3, Tap1, Tap2, Tbc1d15, Tbc1d2b, Tbx15, Tbx18, Tbx21, Tbx5, Tbxa2r, Tc2n, Tcaf2, Tcea3, Tceal3, Tceal5, Tceal7, Tcp1, Tdrd1,
Tenm1, Tent2, Tex36, Tfe3, Tfpi2, Tfrc, Tgfb1i1, Tgfb3, Thbs4, Thg1l, Thra, Thrb, Thsd7b, Tiam2, Timm9, Timp1, Timp2, Tlcd4, Tle2, Tle5, Tll1, Tll2, Tlr5, Tm2d1, Tmc8,
Tmeff2, Tmem130, Tmem140, Tmem255a, Tmem26, Tmem87b, Tmprss11a, Tmsb10, Tmtc1, Tmtc2, Tnc, Tnfaip2, Tnfsf10, Tnmd, Tns2, Tpbg, Tpm2, Tpsb2, Tpt1, Traf3ip2, Trib1, Trib2, Trib3, Trip10, Trpa1,
Trpm7, Trps1, Trpv2, Try5, Tshz1, Tshz2, Tspan9, Ttc27, Ttll3, Ttn, Tuba4a, Tyrp1, Uap1l1, Uba7, Ubap2l, Ube2a, Ubxn6, Uckl1, Uhmk1, Unc13a, Unc5b, Unc5c, Unc5d, Upk1a, Use1,
Usp29, Usp32, Usp36, Usp9x, Usp9y, Ust, Uts2b, Vat1, Vcan, Vcl, Vdr, Vegfa, Vim, Vit, Vldlr, Vmp1, Vsig1, Vwc2, Vwde, Washc4, Wdr44, Wdsub1, Wif1, Wnk4, Wnt11,
Xcl1, Xiap, Xylt1, Yes1, Ypel3, Zbtb33, Zc3hav1l, Zdhhc9, Zfand2b, Zfc3h1, Zfp36, Zfx, Zp3

Gene list: Genes Up-Regulated In Expression In HD109i.1 NSCs From HD Patient Vs NSCs From Healthy Controls GSE37517
Study: GSE37517
